Set: LJP008 HEPG2 24H-NPK76-II-72-1-10
Species: Homo sapiens
Database: Enrichr library LINCS L1000 Chem Pert
Set type: genes differentially expressed after treatment with a drug or compound
Resource: https://clue.io/

Up-regulated or higher (37):
PDLIM1, LRRFIP1, CLPX, LDLR, FDFT1, FADS1, TM4SF1, NPY1R, MAPKAPK3, HMGCS1, GREB1, DNMT3A, DDX3Y, THBS1, MSMO1, GADD45B, ENC1, SQSTM1, USP7, RBP1, SCGB2A2, FADS2, DHCR7, EGR1, KLHL21,
ANXA3, TOX3, EIF1AY, GYG1, TJP2, TIMP1, APOD, BEX1, DHCR24, CCN1, AQP3, LGALS3BP

Down-regulated or lower (49):
ADAMDEC1 ALDH1A1 ANPEP ANXA1 AQP1 BZW2 CDC50B CDK1 CHI3L1 COL1A2 COL3A1 CXCL10 CXCL9 DCN ENPP2 EPB41L3 FGFR3 GATM GBP1 HBB HMGCS2 IFIT1 KDELR3 LPL LYZ
MARCHF6 MN1 MTSS1 NID1 OLFML2A PAPSS2 PDE4DIP PPP1R3C PTPRZ1 PXMP2 RGCC SCN3A SERPINB5 SLAMF7 SLC2A10 SYNE3 TENT4A THBS2 TM9SF3 TMEM176A TMEM176B TNFAIP6 UBE2C XIST
